# Tenidap

Organism: Homo sapiens
Source: Enrichr library LINCS L1000 Chem Pert Consensus Sigs
Set type: genes differentially expressed after treatment with a drug or compound
Resource: https://maayanlab.cloud/sigcom-lincs/#/Download

Up-regulated or higher (246):
RIN2, VWF, CASP3, CCL2, TBL1X, MTRR, FAM120A, SYT1, IDH3A, LAMA4, NRIP1, DEGS1, ELANE, ACSL3, MGP, FGB, TMPRSS3, MAT2A, NELL2, MYH10, TM4SF1, SPP1, HDAC4, RTN1, COL9A3,
GPR88, CIAO3, AGTR1, CASD1, TSR1, NPY, HOXB6, GPRC5B, COL4A2, VTCN1, RERE, SLPI, ILF2, CD44, DLX2, HELLS, OXA1L, DLD, PAX6, EXOSC4, SLC1A3, TFEC, INPP5A, RGS13, LY6D,
CD93, SCG5, ANKRD17, DCLK1, DGCR2, GLG1, COL4A5, MRPL46, PCLAF, CBX6, TM9SF3, MCM6, LBP, RRM2, FBLN1, RCHY1, GABRP, NRN1, DCK, HMG20B, SIRT3, ERBB3, CRTC3, CCL8, S100A8,
DAPK1, GCLC, HOXC10, PDE9A, LAMB1, FABP4, RAB33A, LIMA1, BPHL, NPY1R, FBXO11, TCF7L1, EIF1AX, DDX39A, LRP8, TACC3, NOTCH1, NECTIN3, STAP2, NSDHL, PIK3C2B, WDR26, EFNA1, MCM3, NUDT6,
CA12, PCSK5, MYOF, TEX10, NBPF10, RGCC, MMP7, FBXO28, GABRA2, NOTCH2, PBK, TRIM9, NVL, NRGN, CD9, WDR73, USP33, SNCAIP, KRT14, CDC20, SERPINA1, PSMB5, ZC3HAV1, RBM34, ZFHX4,
KCND3, FNBP1, CNIH4, SNAP25, SORBS2, REV3L, TENT4A, RRP15, ASS1, PAFAH1B1, USP3, SCG2, MTCL1, POLE2, APOB, DOCK9, EXT1, DOCK10, ACSL1, HOMER2, PCCB, PROCR, ORC1, ALDH18A1, SFRP1,
PPP1R1A, NTRK2, NOVA1, CA11, CXCL14, EIF4G1, S100A9, NSF, NMU, GTPBP8, ALDH3A1, ITGB1BP1, PIP, ZSCAN31, DDX3X, ACIN1, MTR, LRP5, SOBP, TYMP, LTF, ANGPT2, DBF4, EN1, SLC26A2,
LRRC1, SAV1, AZU1, SCO2, TRIM14, CCNB2, ADCY1, TYMS, F13A1, APBB2, PLAAT4, MIEF1, PAXIP1, SYBU, FASTKD3, KANK1, TLR4, CYTL1, AKR1C3, IGF2BP3, SIK3, APOD, ADGRB2, PDE10A, COA3,
FUT1, CPB1, SV2B, AUH, TAF9, EEF1A2, SOX11, LPAR1, TRIO, KIF20A, PRPF4, ANOS1, KLHL23, CP, BEX1, CITED1, PROM1, DNMT1, CTSZ, REEP1, MYC, MRPL20, SOCS1, RUFY3, ERLIN1,
FANCI, AMDHD2, INSM1, LMO2, GABRE, BST2, VEGFA, CHST1, ARID4B, MTUS1, PRKAR2B, HOXC6, STK32B, S100A4, SCUBE2, MAST2, SLC3A1, MYRF, MAGEA4, LCMT2, LGALS3BP

Down-regulated or lower (248):
ACAA2, ACOT9, ACP5, ACTA2, ADAMTS1, AGR2, AKT3, ALCAM, ALDH2, ALDOA, ALK, ALPL, AOX1, AP3S1, ARHGAP26, ATF3, ATP6V1D, B3GNT2, BHLHE41, BLNK, CAPG, CAPRIN2, CARHSP1, CCN1, CCNB1IP1,
CD200, CD300A, CD48, CD52, CD59, CDH3, CDKN1A, CEACAM6, CEMIP, CHI3L1, CHIT1, CNTNAP2, CRIP2, CSRP2, CSTA, CTBS, CTSS, CXCL12, CYB561, CYBA, CYCS, CYP27A1, CYP4B1, CYP4F3, DAXX,
DDIT4, DDX42, DNAJB2, DNASE1L3, DSP, ECHDC2, ECM1, EDEM1, EGR3, EIF2D, EMP3, EPCAM, ESRP1, FAR2, FCMR, FCN3, FGFR3, FGFR4, FOS, FOSB, FZD6, GADD45B, GALNT3, GATA2, GEM,
GGH, GLO1, GM2A, GNAS, GOLT1B, GPC4, GPER1, GPM6B, GPR137B, GPSM3, GRAMD2B, GRB7, GSTA1, GSTZ1, GYPC, HACD1, HAL, HDAC9, HERPUD1, HMGCS2, HOMER1, HOPX, HSPA2, HSPA6, HSPB1,
HTRA1, ID4, IDH2, IFITM1, IFRD1, IL1R1, IL7R, IRF6, IRF8, ITGA4, JAM2, JCHAIN, KDM3A, KLF2, KLF6, KLF9, KRT8, LAMP3, LASP1, LBH, LCK, LSP1, LTA4H, LXN, LY6G6D,
LY86, LZTS3, MAMLD1, MAP1LC3B, MAPK13, MAPKAPK5, MARCKSL1, MBOAT7, MEF2C, METRN, MFAP3L, MKNK2, MLF1, MLLT11, MLPH, MME, MMP1, MMP12, MMP9, MT1F, MYH11, MYLK, MYO1B, NDEL1, NEBL,
NENF, NPC2, NPIPB3, NPRL2, NR1H2, NR3C1, NR4A1, NT5E, OLFM4, OXTR, P4HA1, PABPC4, PADI2, PAK1, PCK1, PDGFRA, PER1, PJA2, PLBD1, PLEKHJ1, PLIN2, PLSCR1, PLXNC1, PPP1R13B, PRDX2,
PRG2, RAB11FIP1, RAI14, RBL2, RBP1, RCAN1, RELN, RHOB, RHOC, RIMBP2, RNASET2, RNF167, RPS4Y1, RRAGD, RUBCNL, SAT1, SATB2, SCD5, SEL1L3, SELENBP1, SELENOP, SELL, SERPINE2, SERPINF1, SFTPA2,
SIK1, SKAP2, SLC67A1, SLC7A5, SMAGP, SMURF2, SNX6, SORBS3, SOSTDC1, SPATS2L, SSBP2, ST6GALNAC2, STAR, STK10, STX7, STXBP2, TACSTD2, TBX2, TBXA2R, TCEA1, TCEAL4, TGFBI, THBD, THBS1, THBS2,
TMX4, TNFAIP3, TNIP1, TNNT1, TPGS2, TRMT2B, TSPAN13, TSPAN4, TUBB2A, TUFT1, TYRP1, UGCG, UGT2B28, VIM, VPS35, WASHC4, WFDC1, WIPI1, YPEL5, ZFP36, ZNF274, ZNF586, ZNF91
